PRKCB knockdown 96h MCF7
Homo sapiens, Enrichr library L1000 Kinase and GPCR Perturbations

Set type: genes differentially expressed after knockdown, knockout, mutation or overexpression of the named gene
Resource: https://clue.io/

Up-regulated or higher (300):
AAMDC ABCD1 ABCF3 ABHD6 ACSM1 ADAMTS12 ADAMTS7 ADARB2 ADGRD2 ADORA1 AGTR2 AMELY ANGEL1 ANKRD53 APOOL ATP12A ATP6V1B1 BCAT1 BCL2L2 BCLAF1 BRF2 BZW2 CABP2 CARD9 CC2D2B
CCDC121 CCDC69 CCDC71 CCL27 CD22 CEBPD CEP41 CEP70 COQ3 COQ8A COX10 CPLANE1 CPT1A CPT2 CRHR2 CSF3 CTNNA1 CUL2 CYP11A1 CYP17A1 CYSLTR2 DCAF1 DDA1 DDX28 DIP2A
DISC1 DKFZP434A062 DMWD DNAJC6 DOHH E2F2 ECD EDA EDRF1 EFCAB6 EFNA2 EFNA3 EFNB1 EIF4H EMX1 EPS15L1 EXOC5 FAAP100 FAM106A FASTKD5 FBXW10B FFAR3 FLJ11710 FLJ42627 FOXN3-AS2
GABRB2 GABRQ GARNL3 GFM1 GHRH GJA3 GJA5 GJC2 GLRA2 GNG13 GPATCH8 GPR173 GPR68 GRIN2A GRP GSC2 H1-5 HAB1 HCG26 HDAC11 HFE HGH1 HLA-DOA HMBS HNF4A
HOXB8 HR44 HS6ST1 HSP90B1 HUNK IBA57 IBTK IFI44L IQCH IRF5 KATNB1 KCNC2 KCNC3 KCNK15 KERA KIAA0319 KIAA1654 KLHL4 KLRF1 KPLCE KRTAP1-3 KRTAP4-7 LINC00837 LINC01565 LINC02249
LITAF LLGL2 LLPH LOC100505870 LOC100505960 LOC100506469 LOC92249 LPCAT3 LTBR LYL1 LYPLA1 LYPLA2P1 LZTS1 MAGOH2P MANEA MAPRE3 MASP2 MBNL3 MCHR1 MGC4859 MIP MISP MMP27 MOGAT2 MORN1
MRPL34 MRPL41 MRPL58 MRPS10 MTMR10 MYO7B NAT8B NCR1 NDOR1 NDUFA5 NDUFA9 NECAB3 NFASC NFS1 NGB NMT1 NMUR1 NOTCH1 NPY2R NR5A1 NYX OPRK1 OR2J2 OR3A1 OR5I1
OR7C1 OSGIN2 OTOF OXT P2RY2 PAK4 PAPPA2 PDHX PDPK1 PDSS2 PHB2 PHEX PI4KB PIK3R3 PKD2L2 PLA2G5 PLPPR4 PMM1 POLR2A POU2F1 POU3F3 POU6F2 PPP4R4 PPP5C PRDM10
PRLH PROZ PRPF6 PSG2 PSMD5 PTMS R3HDM1 RABGGTB RBM12B-AS1 RBMXL2 RCVRN REPS1 RER1 RFX1 RFXAP RNF40 ROS1 RPL23A RPL35A RPL7 RPL9 RPS12 RSU1 RTCA RUFY2
SAA3P SCAF4 SCRT1 SDHAF1 SF3B5 SIRT5 SLC12A1 SLC19A2 SLC25A14 SLC4A5 SLCO2B1 SLCO5A1 SMAD2 SMIM2 SMPDL3B SNX29 SPAM1 SPEF1 SSX7 ST8SIA3 STAG3L4 STEEP1 STXBP5L SUGP2 SYT12
TACR2 TAPT1 TBC1D30 TEF TFR2 THAP3 TK2 TLL2 TMEM212 TMEM238L TMSB4Y TP53AIP1 TRBC2 TRBV10-2 TRDV3 TREM2 TRIM48 TRMT9B TRPC3 TSC22D3 TTPAL TUBA8 TXNL4A TXNRD3 ULK4
UMOD UNC93A UROS UTP14A UTS2 VAC14 VAV3 VPS13B VWA7 VWA8 WIPF2 WNK1 WRNIP1 YIPF4 ZBTB22 ZBTB7B ZBTB7C ZCCHC4 ZNF226 ZNF384 ZNF395 ZNF692 ZNF816 ZNHIT6 ZXDB

Down-regulated or lower (300):
COPG1, EPB41L2, RNF13, DENND5B, LOC157627, FANCA, CEP76, NPTXR, PKD2L1, MON2, PRKAG2, PFKL, TBCE, BBS10, YTHDF3, H2BC12L, CDK17, SIPA1, DENND3, PRSS1, TOP3B, DACH1, KCND1, PPFIA4, RMND5B,
MLN, CDK4, GPX2, PTGER4, HMGA1, ZNF197, GLP1R, ATRN, S100A4, PCDHA2, TJP1, MRPS11, CBL, HMGA2, NIPSNAP3B, TRIP4, USP8, TUBB6, PAX7, GLT8D2, ZDHHC3, APOL3, OPA3, MAGED1, RNF103,
ACRV1, EXOSC4, YWHAZ, VBP1, CHST15, CPVL, HLCS, TGIF2, PCGF2, RNF10, GPC1, SORBS3, CALR, SLC26A10P, ATP2C1, ORAI2, NDUFAF3, ZNF282, GNG3, DNAJB4, ELP6, ATP2B3, TP53BP2, JPH3, SH3BGRL3,
ABHD14A, DTYMK, FGF23, SMG7, FNTA, LZTR1, SPRED2, RNF19B, FOXD2, POU6F1, RXRB, FZD7, FGFR1, LRRFIP2, MDN1, LRRC14, GIGYF2, SAMHD1, CYP20A1, PKM, FOXH1, MSRB2, SI, AQP8, RGR,
CLCN6, AK5, RAF1, LRP1B, RRAGD, SYDE1, NCKIPSD, TBC1D10B, PIN1, SMO, VCL, HOXD9, TWF2, ZSCAN5A, ERG28, EIF5, NUP107, CTSZ, FTSJ1, CDC14A, OSBPL3, BAHD1, SLC35C1, TBC1D8, CDK3,
APOD, DNAJA4, LIMS2, PHF11, POLG, ANGPT4, TRAPPC3, CEP350, FBXL8, GPSM3, TMCC2, F12, OSBP2, NPC2, PRR7, CLK4, MAGEC3, KLRA1P, PRKACA, TADA2A, CRYZ, XPA, AKAP3, MAP4, CHAF1B,
CBX2, SNTA1, HCFC1, MTHFR, MCM3AP, FAM114A2, LSM3, MAN2A2, DHTKD1, TTC23, WSCD2, CYP2C19, NRAP, CUZD1, FIBP, TES, EPB41L3, INE1, ACTA1, ENO3, TRPA1, EMSY, IRF4, S100G, ASAP2,
MGAT4B, SULT4A1, ZNF276, TRAPPC8, CDKN2D, PER1, NCAPH2, SPRING1, PPP2R1A, SAFB, NUP93, CDKN2A-AS1, MSL2, PAK2, SNCB, WNT8B, FAM114A1, RNFT2, OGG1, USB1, DCLK2, C2CD5, STX17, PIN1P1, RAD9A,
DLEU1, FKBP2, RNF111, PBRM1, GPR45, KIF15, EIF4EBP2, ASIC2, WWP1, IL1RAPL1, PRMT2, CPSF1, KIR2DS5, KIR2DS2, GSN-AS1, UBR4, RIF1, GGH, BMP2K, WASHC4, LEMD3, LRP5, GNRH1, TMEM151B, TMEM123,
LPA, PTPN14, ART3, YJU2, POMT2, BLVRA, CRY2, HTR1D, SRSF3, ASPM, BOP1, KIAA0485, TIPARP, CA5BP1, NFKB1, VPS39, EDC4, AGO1, SCRIB, CNPY2, LRRC41, ACVR2B, ODC1, RBMY2FP, ATG4B,
MGAT2, POLG2, COPS5, SYNGR3, SETD4, TEDAR, COPS7B, SMIM14, MYO10, KIR3DL1, INKA2, IGF2BP2, RPP30, JADE2, ADAP1, OR7E156P, NOC2L, ITGA3, PLEKHA2, HIPK1, CHMP4A, ZBTB48, NFKB2, AOAH, HIVEP1,
ENDOU, LAMB2, MOBP, HDAC4, NDUFS7, POLD2, TMEM50A, IDI1, DPF1, COPZ1, RPL32, CACNG4, APOBEC2, ZKSCAN3, RIOK3, ARL6IP4, DVL3, ARMC7, ME3, NOS1, KALRN, MYO9B, GRAP2, BRD9, P3H4
